A549 TG101209 10UM 24H
Homo sapiens, Enrichr library Sciplex Drug Perturbation Signatures 2025

Set type: genes differentially expressed after treatment with a drug or compound
Resource: https://jaspar.elixir.no/

Up-regulated or higher (499):
ABCC1, ABHD18, ABHD3, ABLIM1, ABTB3, ACBD6, ACOT9, ACVR1B, ACYP2, ADAM10, ADI1, AFF1, AFF4, AGAP1, AHCYL2, AKR1C1, AKR1C2, AKR1C3, AKT3, ALCAM, ALDH1A1, ALDH3A1, ALDH3A2, ALDH3B1, AMBRA1,
ANKRD27, ANXA1, APBB2, APP, APTX, AQR, AREG, ARFGEF1, ARHGAP18, ARHGAP21, ARHGAP24, ARHGAP29, ARHGAP9, ARHGEF12, ARL15, ARPC1B, ARSD, ASXL1, ATG10, ATOSA, ATP2B1, ATP6V0D1, ATP6V0E1, ATRX, ATXN2,
AUTS2, AVPI1, BASP1, BBS4, BCL6, BMPR2, BPTF, BRD2, BSG, BTBD7, BTBD9, BTG1, CA12, CADM1, CALU, CAPN2, CASK, CBFA2T2, CCDC92, CCNJL, CD81, CDC42SE2, CDK13, CDR2, CEP95,
CHGB, CHORDC1, CLEC16A, CLU, CMTM8, CNKSR3, CNOT1, CNOT2, COPA, CPEB2, CPEB4, CPLANE1, CRTC1, CST3, CTSA, CYB5B, CYB5D2, CYP20A1, DAAM1, DCTN5, DDX17, DENND11, DENND4A, DHRS3, DLGAP4,
DMXL2, DNAJC1, DNM3, DNMBP, DPYD, DST, DTNB, DUSP16, DUSP4, DUSP5, EAPP, EEF2, EIF1, EIF4G3, ELF3, ELOF1, ELP2, EML4, ENAH, ENSA, EPC1, EPHX1, EPS8, ERBIN, ESYT2,
ETV6, EVI5, EXOC4, EXOC6B, EYA4, EZH1, FADS2, FAM107B, FAM114A1, FAM117B, FAM13B, FAM234A, FBXL20, FDFT1, FGD6, FGG, FNBP1, FNDC3A, FOXO1, FOXO3, FOXP1, FRMD5, FTH1, FTL, GALK2,
GATAD2B, GCLC, GCLM, GCNT3, GGNBP2, GIT2, GLG1, GLS2, GNAI1, GNB5, GNS, GOLM1, GOLM2, GPAT4, GPHN, GPRC5A, GRN, GTF2B, H1-10, H2AC6, H2BC5, H2BC6, H3-3B, HEATR5B, HEXA,
HEXD, HHAT, HIF1A, HLA-E, IGF1R, IGF2R, IGFBP4, IL6R, IMMP2L, INSIG1, IRS2, ITFG2, ITGAV, ITM2B, ITM2C, ITPR1, JUP, KAT6A, KDM6A, KIAA0319, KIAA0319L, KIAA1671, KIF16B, KIF1B, KIZ,
KLF7, KLHL5, KMT2C, KRCC1, KTN1, LARGE1, LCOR, LDLR, LGR4, LIMD1, LITAF, LMCD1, LMF2, LMTK2, LNPEP, LPIN1, LTA4H, MAN2A1, MAP2K1, MAP3K3, MAP3K8, MAP4K3, MAPRE2, MARK3, MATN2,
MBNL1, MBTD1, MDM2, METAP2, MFHAS1, MFSD6, MICU1, MIER1, MINDY2, MLPH, MLXIP, MMAB, MRPL13, MTMR3, MUSK, MYCBP2, MYO1B, MYO1D, MYO5A, MYO9A, MZF1, N4BP2L2, NADSYN1, NAMPT, NBEA,
NCOA7, NDUFS1, NEBL, NECAB2, NEK7, NFAT5, NFATC3, NFE2L2, NFKBIZ, NIPBL, NQO1, NR3C1, NR4A2, NRP2, NT5DC1, NUFIP2, NXN, OGA, OSBPL1A, P4HA1, PABPC1, PARM1, PARVA, PAWR, PBRM1,
PCBP2, PCDH9, PCED1B, PCLO, PCMTD1, PCYOX1, PDE3B, PDE4D, PDE7B, PDE8A, PELI2, PERP, PGGT1B, PHC3, PHF20, PHGDH, PITPNA, PLD3, PLEKHA1, PNPLA2, POGZ, POLG2, PPFIA1, PPIG, PPIL4,
PPM1D, PPM1H, PPM1L, PPP1CB, PPP1R13B, PRCC, PRDX1, PRKAG1, PRKD2, PRPF8, PRR14L, PRSS23, PSEN1, PSME4, PTEN, PTK2, PUM1, QKI, R3HCC1L, RAB31, RABGAP1, RABGAP1L, RACK1, RALGAPA1, RALGPS2,
RASEF, RBM6, RBMS1, RERE, RHOBTB3, RIN2, RLF, RMND5A, RNF130, RNF145, RNF149, RNF216, RNF43, RPL12, RPL13A, RPL14, RPL15, RPL18, RPL19, RPL28, RPL3, RPL30, RPL31, RPL37A, RPL8,
RPLP0, RPLP1, RPLP2, RPS11, RPS16, RPS19, RPS2, RPS20, RPS27, RPS27L, RPS29, RPS3, RPS4X, RPS5, RPS6, RPS6KA3, RPS6KA5, RPS7, RPS8, RPS9, RTN3, RUNX1, S100A6, SACS, SAMD8,
SCD, SDCCAG8, SEC11A, SEC31A, SERINC5, SESN1, SESN3, SFTPA2, SH3KBP1, SKAP2, SKIC3, SLC12A2, SLC22A23, SLC23A1, SLC35E3, SLC35F3, SLC38A10, SLC38A2, SLC44A1, SLC49A4, SLC6A6, SLC7A11, SLF2, SLFN5, SMAD3,
SMIM14, SMYD3, SOS1, SOX12, SP3, SPAST, SPG21, SPG7, SPPL2A, SQLE, SQSTM1, SRFBP1, SSH2, ST8SIA4, STAU2, SUMF1, SVIL, SYNE2, SYT1, SYTL2, TAF15, TANC2, TAOK1, TEAD1, TECPR2,
TFCP2, TFPI, TGFBI, THSD7A, TIPARP, TKT, TLE1, TLN2, TM4SF1, TMBIM6, TMCC1, TMEM106B, TMEM131, TMEM165, TMEM263, TMEM65, TNFRSF21, TNFSF15, TOB1, TOM1L2, TOR1AIP2, TP53, TPD52, TRAPPC9, TRIO,
TRPC1, TSKU, TTC3, TTC6, TXNRD1, TYW1, UBAP1, UBAP2, UBE2B, UBE2H, UBE2Q2, UBL3, UBL4A, UBLCP1, UBR2, UBR5, UCHL1, UGDH, USP53, UTRN, VGLL4, VPS13C, VPS39, VTI1A, WAC,
WASHC3, WASHC4, WDPCP, WDR70, WDR72, WSB1, XIAP, XRN1, YPEL1, YWHAE, ZDHHC7, ZFHX3, ZFP36L1, ZKSCAN1, ZNF124, ZNF518A, ZNF609, ZNF644, ZNF652, ZNFX1, ZNRF2, ZSWIM5, ZSWIM6, ZYG11B

Down-regulated or lower (500):
CNTN1, TUBB, MYO5C, KIFC3, PPP3CA, SIPA1L1, SIPA1L3, INPP4B, LRP10, SH3RF2, SLC35B4, PDLIM5, MED13L, RPN2, UBR4, SPATS2, MCM8, DLGAP3, ZFAND6, NOP56, WDHD1, CCND3, NBAS, AP2B1, HJURP,
MAP3K14, CUX1, DNM1, SEMA3C, NCOA3, MAP4, SEC16A, SERPINE1, CSTPP1, SETD5, GAPDH, DIS3L2, FA2H, FAF1, SPIDR, NTN4, SLC39A11, CNTNAP3, PDE4B, PSD3, TPM4, CSE1L, AGR2, PRPF40A, NCAPD2,
ASAP1, TPX2, SLC16A3, NINL, EFNA5, MLLT3, PAPSS2, HACD2, IGF2BP3, ESF1, DOCK1, KANK1, AFG2A, VCL, HSP90AA1, JARID2, TAF3, FBXL17, PHLPP1, ATE1, CD44, TACC2, SLC7A1, SLC2A6, PBX1,
FANCC, CRIM1, HSPA9, WDR62, MYO19, MRPS34, CALR, ATP2A2, SOCS5, LMNA, KRT18, TPI1, SEMA4B, WWC1, BICD1, NCOR1, B4GALT4, ERC2, PAPPA, PDXK, USP34, PRKCA, PDE1C, CLIP2, GPC6,
CHPT1, PTPN12, BAIAP2L1, MCU, ECT2, EZR, NUCKS1, NFIB, RPH3AL, TSPAN4, CATSPERB, MAP4K5, EPAS1, TMPO, NAA25, TET3, SMC4, ELMO1, CNTNAP3B, DLG1, ABCC4, ASAP2, MTA3, EHBP1, ANO6,
CCND1, KIF14, GABRB3, CDC27, CENPP, RANBP17, FAM168A, HAVCR1, CDKAL1, SCARB1, TNS3, GNPDA1, RPTOR, WDR27, RUVBL2, PBX3, GPRIN3, CLIP1, JMJD1C, PDIA3, MELK, USP36, NUP205, ANLN, RAP1B,
SND1, ANP32A, PPM1G, SLC3A2, CYP2S1, TM4SF20, HIPK2, TMOD3, NUDC, INO80, LGALS12, RPL7L1, SLC25A21, NLN, WDR43, SNRPB, PSMD14, TOP2A, MPP3, ITGA3, MTREX, ARTN, ATAD5, ACACA, PCGF6,
ZFR, PDS5A, P4HB, PRC1, SLC45A4, ENO1, NCOA2, PRKDC, MICAL3, GALNT14, POLR1A, DKK1, CLDN2, UBE4A, ZFX, VCAN, PDE10A, MPRIP, LPP, RPRD2, CPT1A, EIF4B, NFATC2IP, AGFG1, KRT7,
TBC1D14, NF1, SEL1L3, TBX18, UBASH3B, CSGALNACT1, FGFR1, PROS1, PSMD11, FOXK1, INTS7, LMBR1, ASPH, UBE2K, PRRC2B, CLINT1, ZNRF3, DGKD, SLC25A43, GTF2I, CEP112, AHNAK2, CTPS1, TMEM97, U2SURP,
MAP1B, CCDC91, PLD5, TOP6BL, CYRIB, KIF18B, YWHAQ, MYO10, FSTL4, RRBP1, HACD3, PDIA6, PKM, MAGI2, WWOX, TBC1D8, CENPF, NAA15, PLEKHA6, SUPT16H, CAMK1D, KIF13A, LAMB1, KCMF1, OSBPL9,
CORO2A, KRT8, IARS1, CUEDC1, HMGB1, FILIP1, PDE3A, RNF19A, RHOBTB1, THOC2, HNF1A, FBXO17, GLIS3, TRIM44, OSMR, PDIA4, PTGES3, FAM193A, KRT81, ARID1A, TM4SF4, GMDS, CACNA1D, TGFBR3, RAB10,
MUC5AC, FHIT, MSH2, RSBN1L, LEPROT, IDE, AKR1B10, AARS1, FOSL1, TGM2, TCOF1, CDHR3, RBM14-RBM4, HGD, PLCH1, ADCY8, TBL1X, CANX, GALNT10, PCNX2, BRCA2, DDX10, RHPN2, AXL, FRAS1,
MUC5B, AOPEP, DDX56, ARHGAP5, LRRK1, PPP4R1, SHTN1, PCDHB16, BRIP1, MCM4, RBM47, PDCD11, KCNJ14, YAP1, HDGF, CHD4, BICC1, FANCI, MACROD2, RAD51B, AGO2, LSM14A, ST6GAL2, CENPE, KYNU,
EEF2K, SLC7A5, ERBB3, PER2, KPNB1, ARHGAP26, CDK6, CMTM4, GCN1, KIF11, SGCD, IQGAP2, LTBP1, PUM3, DPY19L1, FZR1, FLVCR1, CTNNA1, CYP24A1, GSE1, SLIT3, MGST3, NSD1, BCAS3, LIMK1,
SELENOI, STK32B, GLI2, ANK3, ABCC2, TANGO6, FCHSD2, PMEPA1, SLC22A3, ANKRD17, MTHFD1L, IPO9, HSP90B1, RNF213, MAP3K20, PTGR1, ACTN4, NCKAP5, CACNA2D1, ZRANB3, RSF1, KIF13B, HSPA5, HIP1, ANXA13,
SMOX, COX8A, PRELID2, GRAMD1B, NBEAL1, NRP1, PFN1, CNNM1, VASP, TNFRSF1A, MIS18BP1, ABCC3, SEPTIN9, FMNL2, FLNA, TSPAN14, POLK, MKI67, ASPM, ROBO1, PKN2, ACSL3, ARPC2, ZMYND8, LRMDA,
HKDC1, PHACTR4, CMIP, DDX52, ZBTB20, XRCC5, FANCA, CHD3, XPO1, ARHGAP11B, CHCHD3, KIF5B, DOCK5, PCSK6, TMEM164, KNTC1, SHLD1, S100A10, CAP1, LRRFIP1, IGSF11, FGB, LARP1, DNAJC22, NCOR2,
WWTR1, CFH, FARS2, SLC4A7, RNF169, GEN1, BRCA1, RBM33, PON2, EVA1C, FN1, BMP6, MGAT5, POTEF, LRIF1, SLTM, MYADM, RHOF, FTO, MTUS1, HNRNPU, JAG1, TACC1, GDNF, EXT1,
CNTLN, FCGBP, SNAP25, PRR11, ANKIB1, WWP1, FNDC3B, MYO1E, C5, RBBP8, RBL1, NRAS, RASAL2, NT5C2, XRCC4, VPS72, KCNT2, PTPRJ, NOSTRIN, KIF4A, PAQR5, SMIM44, PCSK5, PPIB, SHANK2,
HSP90AB1, ATAD2, NUP160, ZMAT4, DHDDS, DIAPH3, NPAS2, NFIA, EFTUD2, RBFOX3, COA1, PCM1, PRIM2, MORC4, DENND5B, MRTFB, IL6ST, TPM2, DNAJC5, ATXN1, NRCAM, CPLX2, HELLS, FAM168B, GTF2IRD1
